Organism: Mus musculus
Source: Enrichr library SysMyo Muscle Gene Sets
Set type: genes differentially expressed in disease samples or models against controls
Resource: http://sys-myo.rhcloud.com/

Up-regulated or higher (17):
- Mybpc2 (myosin binding protein C, fast-type)
- Mid1ip1 (Mid1 interacting protein 1 (gastrulation specific G12-like (zebrafish)))
- Casq1 (calsequestrin 1)
- Clu (clusterin)
- Tmprss13 (transmembrane protease, serine 13)
- Fabp4 (fatty acid binding protein 4, adipocyte)
- Hcn1 (hyperpolarization activated cyclic nucleotide gated potassium channel 1)
- Btnl9 (butyrophilin-like 9)
- Ndrg4 (N-myc downstream regulated gene 4)
- Bdh1 (3-hydroxybutyrate dehydrogenase, type 1)
- Lrtm1 (leucine-rich repeats and transmembrane domains 1)
- Acsl6 (acyl-CoA synthetase long-chain family member 6)
- Ccnd2 (cyclin D2)
- Rbp7 (retinol binding protein 7, cellular)
- Hjv (hemojuvelin BMP co-receptor)
- Myot (myotilin)
- Snrpn (small nuclear ribonucleoprotein N)

Gene list: MGS727 Murine age11wk heart female PPARalpha KO v WT GSE14395
Study: GSE14395
